MYO3B
Homo sapiens, Harmonizome dataset LINCS L1000 CMAP CRISPR Knockout Consensus Signatures

myosin IIIB. This gene encodes one of the class III myosins. Myosins are ATPases, activated by actin, that move along actin filaments in the cell. This class of myosins are characterized by an amino-terminal kinase domain and shown to be present in photoreceptors. Alternative splicing results in multiple transcript variants encoding different isoforms. [provided by RefSeq, Mar 2014] (NCBI Entrez Gene Database, 140469)

Link: https://ncbi.nlm.nih.gov/gene/140469
Set type: gene perturbation
Association: gene-gene associations by differential expression of gene A following perturbation of gene B
Measurement: gene expression by L1000 assay

Increased expression (250):
GABRP, PROM1, PHLDA1, APOD, PLK2, RGS4, AOC1, SFRP1, TFPI2, TCN1, THBS1, DPYSL2, HTRA1, CTSD, G0S2, CXCL8, GADD45A, ENC1, GREB1, CX3CR1, IER5, SRPX, PTK2B, S100A11, INAVA,
MMP1, XIC, CYBA, MT1E, LTF, KRT23, NPIPB3, TNFRSF10B, PNMA2, PLAUR, OXA1L, DNAJC7, PPIF, ANXA6, MBD1, LYN, TIMM22, PHLDA2, ZNF91, HLA-DQA1, PITX3, TSPYL5, NOTCH2NLA, CYP1B1, PEG3,
TFPI, PDLIM4, CLEC11A, TIMP1, SALL1, VCL, RRAGD, SCGB2A2, STK38, MLPH, EFHD2, VAV3, ATP8B1, PLIN2, GPM6B, RNASET2, GEM, CHFR, SMURF2, TGFA, PADI2, IGFBP1, CDKN2A, DKK1, BRD2,
SERPINA1, NR2F2, COCH, PABPC4, PCDH9, TSC22D2, SYNGR3, TM9SF3, LAMB1, KAZN, NBPF10, ELOVL2, MAN1C1, BRCA1, OSR2, SLC2A3, OLFM4, OPN3, CDKN1A, ISG15, MT1X, VCAN, VNN1, DDAH1, NT5E,
ABAT, HGD, HIP1R, RAP2A, TRIM8, GALC, CSRP1, CXCL5, DGKZ, TPBG, TFF1, IRS2, PNMA8A, ALDH8A1, CHP1, ANO1, JAG1, GABARAPL1, PRSS12, GUCY2C, IFI6, RIN2, NEAT1, SCGB2A1, NID2,
LIPG, COL6A3, MYBPC1, SOX10, IGF2BP3, ZFP36L1, ARHGAP26, SELPLG, MT1H, COLGALT2, MYBL1, NFAT5, EREG, SLC5A6, TLE4, AHNAK, LEFTY1, HGF, DUSP4, CRABP1, ZNF721, CTBS, VPREB1, ARMCX1, CCND3,
NAV2, NID1, TNIP1, ZDHHC7, IFI27, AGRN, ARHGEF7, OXTR, ITGAM, CAPN2, ALDH2, DNAJC6, GATAD2A, MAP9, AMIGO2, EFNB2, RIPK2, EIF3F, SYNE1, HMGA1, CAPN6, SPRY2, SCN3A, EEF1D, MFAP3L,
IPO13, MICB, ARPC1B, H2BC5, FAM171A1, SCGB1D2, PFKFB3, LY75, MICAL1, PLAAT3, ARHGAP6, TYMS, PSD3, GOLGA8H, DNAJB6, NAV3, GAS7, NAP1L2, PTPRE, BMP4, RRAGA, OAT, MICAL2, AKAP12, WDR7,
ABCA8, MT1HL1, RAD23B, SAMD4A, ANKRD11, GFPT2, MKNK2, TUBB2A, PDPK1, FCGBP, MAFB, ARL4C, DUSP5, FRMD4A, DIO1, SERPINB2, NMRK1, GLIPR1, SHB, THBS4, TAPBP, LGALS3, NAP1L1, PLXNA1, ENTPD4,
LCN2, NIBAN1, SCAF4, MT1F, HBEGF, VEGFA, SLC35D1, SFRP4, SNAI2, PELI1, DLST, MAP1LC3B, KLF10, TACSTD2, CEBPB, TNKS2, GRN, KIF13B, HIPK1, MT1G, ZC3H4, KCNJ16, PHLPP1, FUBP3, WASHC4

Decreased expression (249):
MAP7, CXADR, SEPTIN10, ZDHHC6, SELENOP, BTG3, TCTA, AKR1C3, CXCL9, CPE, CXCL13, CXCL14, MDFIC, ALDH7A1, CXCL11, BCL11A, RARRES2, DYNLT1, CHN1, CLEC2B, COMMD10, ENPP2, TMEM126B, S100A2, PSMD10,
MALL, TXNDC9, TSPAN13, RPS5, CD40, SMARCA1, NTS, LOX, VPS72, CLU, GPC3, CXCL10, CALD1, SOWAHC, SCGB1A1, LUM, PLK1, MET, SORD, RPS4Y1, RBX1, ME2, SPON1, SST, ANOS1,
ASPH, NPR3, GSTA4, CD52, CHI3L1, RHOA, LIMA1, RASIP1, SELENBP1, AURKB, SSBP2, OLFM1, ODC1, TGFB3, KRT17, PRDX2, VBP1, CYB5A, TPM4, TMEM243, NQO2, ASNS, SRP72, FOLR1, POLE2,
CFH, ADIRF, SPRR1A, TMEM14A, ITGA6, TCEAL9, NDUFB6, HBB, AUTS2, NQO1, PRDX4, PEX2, PTH2R, NDNF, ZSCAN31, CAPZA2, CACNA2D2, CPA3, RNASEH2A, MXI1, ID1, RPA3, FRZB, PDCD10, PAX6,
PRELID3B, CSTA, HOPX, CGA, YIF1A, ZNF395, GIMAP4, SPRY1, PAICS, CD99, GEMIN2, SPRR1B, TMEM204, SERPINI1, RAB32, PPP1R3C, PRSS21, COXFA4L2, MECOM, LAPTM4B, RIOX2, SLC16A1, HACL2, SPRR2B, TMEM14B,
ASF1B, TMEM106C, FZD5, RCN2, RANBP1, C11orf58, AKR1B10, CCNA2, ANKS1B, IMPA2, OIP5, SPRR3, GBP1, RALB, ID4, SPC25, PTK2, SYNPO, ADH5, CIAO3, ADAMDEC1, ST6GALNAC5, CETN2, METTL5, HYAL2,
LANCL1, RETREG1, SAR1B, HPGD, SMCO4, CPB1, CALR, GRIA2, DNAJA3, LAMP3, FGFR3, EVL, BCAT2, GSTO1, EAPP, INSM1, MFN1, SLC6A8, RAB38, NYNRIN, MREG, VAMP5, CHMP2B, POLB, MFAP4,
AKR7A2, GSTT1, PLA2G4A, DFFA, SCGN, CREM, SKIC8, ITGAE, SERPING1, EGLN3, DCK, TSC22D1, SFTPA2, SRC, TIA1, HPF1, FASTKD3, ORMDL2, MED28, FAM13A, ACACA, TFEC, FOXF2, FABP4, COPS4,
CHKB, PIP4K2B, BEX4, RPP40, YIPF5, IFRD2, DEPP1, FOXF1, ILF2, PFKL, DCTN4, CASP1, CLOCK, TMEM100, CDC42BPB, LCP1, SKP1, MCUB, TBC1D16, PMF1, ECI2, PSAT1, ELAVL1, MYO1D, ICAM3,
MRPL39, ARG2, TMEM50B, LAGE3, PTGIS, TMEM187, CLNS1A, SEMA3F, TESK1, FBLN1, CD2, NARS2, TMSB15A, RSL24D1, HOXD1, LY96, STX7, C1GALT1C1, GSTM2, SNRPB, SFTPC, USP7, DPEP3, PDCD6
